Set: CRCGN017_MCF10A.TP53.M_24H:N17
Species: Homo sapiens
Database: Harmonizome dataset Carcinogenome Chemical Perturbation Carcinogenicity Signatures
Description: mitomycin c 32.87 um perturbation at 24 h in MCF10A.TP53.M (Carcinogenome)
Set type: small molecule perturbation
Association: gene-small molecule perturbation associations by differential expression of gene following small molecule perturbation
Measurement: gene expression by L1000 assay

Increased expression (349):
PTGS2, TICAM1, CNRIP1, RELB, LAGE3, CHIC2, TXLNA, ST6GALNAC2, RGS2, CCNE2, CEMIP2, TRIM45, TCEA2, TP53BP2, IFT25, MINDY1, CCND3, SLC35A3, MICB, SKIC2, ISG15, TUBB6, IL1B, BRCA1, MX1,
SLC2A6, ICAM1, MYL9, CXCL2, ZNF672, HLA-B, FHL2, CHAF1A, IRF9, CDC45, IRF7, RMC1, HELLS, MYBL2, ALAS1, MAPK7, SAMD9, MEA1, TUFT1, GFOD1, DTL, USB1, ATF3, PRR13, KCNK1,
RIGI, ARHGEF2, CSRNP2, NBEAL2, HMOX1, TIMELESS, RND1, DDB2, UBE2L6, PSMB8, PMP22, GMEB2, ABHD4, IGFBP3, PAFAH1B3, PHKG2, NAGK, TERF2IP, ARHGEF18, GADD45B, PSMC3IP, LCAT, STAT1, DAPP1, PTPN1,
NFKB2, ATF5, ORC6, GDI1, HYI, IFIT3, CLDN4, TBC1D31, FBXO46, HLA-C, NUP85, LRP10, E2F1, HLA-F, FANCG, ERCC3, CDPF1, LGMN, DSCC1, POLR1A, TNIP1, BTN2A1, RAB4B, KEAP1, MFAP2,
PLA2G15, IL1A, PARP12, OAS2, YTHDF1, IFI6, IFI27, STIL, RAP1GAP, KRT8, C2CD3, CDC25A, IRF3, ZNF212, HERC5, ACAA1, STAP2, RRAGC, RAD54L, DIP2A, WBP1L, SNTA1, SLC35E3, ECM1, CHD8,
DNAJB2, ICAM3, NENF, PMAIP1, E2F8, HLA-A, BSDC1, SPECC1L, C2CD2L, PLAAT3, BLCAP, CASP3, ASF1B, MZT2A, CCNE1, OAS3, ARFGAP1, NFKBIA, AMOTL2, RAP1B, ANXA4, ITPKC, NDEL1, PSME2, CAVIN1,
ELF4, YPEL1, MAPK3, IFIT2, DHRS2, IFIT1, DDX60, USP11, MAP4K1, TBC1D10B, EXO1, ARMCX6, JOSD1, HOXC11, TMEM140, CYB5R2, TKTL1, PSMB9, PEG10, CHRNB1, LARP6, KIF3B, DZANK1, EGF, MYO1E,
RFWD3, OCA2, ENTREP1, MTMR11, DUSP14, ZNF14, TRNAU1AP, GATA2, ZNF611, CASP7, MISP, ARHGAP29, MUC1, CYB5R5, MYL6, SHFL, INTS3, UBR7, GPRIN2, FAM110B, MUC13, TMEM132A, OASL, SCD5, IL22RA1,
CYP26A1, USP1, SLC10A3, NECAP2, GCC1, TYK2, DSN1, ADM, ACADS, GPRC5A, EPHA2, EMX2, IFI35, NUAK2, TOR1AIP2, SMPD4, IPPK, RNF40, LRIG2, ZNF136, GNLY, SHBG, ZBTB48, CLTB, COL8A2,
DDAH2, CYP27B1, RNF25, CES3, SAP25, KIAA0319L, HMGXB4, CPA2, HAUS2, CDIP1, HPSE, ADORA2A, SLC9A8, TOR3A, NFATC2IP, SPINK1, RNF34, OAS1, CALCOCO1, TJP3, REC8, RNF19A, CHMP1A, CPSF7, WDTC1,
DERL2, IRF1, BARD1, LRRC42, ZGPAT, TNFSF12, YIPF1, TP53I3, EPHX3, FMR1, SGTA, SLC9A1, IKBKE, CAPN1, GNL1, RLF, ANXA10, ASB1, SFI1, RECQL4, LGALS1, MXRA5, NAA40, SLC20A1, CTDSP1,
LSR, CXADR, TRIM21, BCL9, IL12RB2, CDC6, TMPRSS3, MCOLN1, GUSB, SDC4, PPCDC, SAP30BP, RECQL, UPK3B, NDUFB7, CARD8, UBE2A, FAM50A, CMTR1, HOXC10, CDKN1B, CHAF1B, TMCC2, PRKRIP1, CTRC,
SLC16A6, ZNF324, PAOX, AAMP, APBA3, AGR2, LGALS9C, TBX21, SYT17, FAM174B, ILKAP, PRR15L, KHDC4, CX3CR1, ACTMAP, RBL1, SPAG1, FAM32A, INAVA, DHX40, OSR2, IL6, TIMP2, SLC25A22, CANT1,
TNF, TMEM40, IL11RA, ZDHHC13, INKA2, CTRB2, TBC1D9, TNFAIP8L2-SCNM1, PPCS, USP18, MOXD1, FSTL1, AP5Z1, SGPP2, MYCL, BRME1, NPC1, S100PBP, CEP131, TTI1, RSAD2, NRG1, KDM6B, ARID5A

Decreased expression (361):
DDIT4, HSPA8, MSRA, PSRC1, MRPL12, ASCC3, CDC20, TSEN2, KIF20A, CCNB2, CCNB1, BZW2, PLK1, LBR, TOP2A, ANO10, GPHN, C1QBP, MRPL3, EPHB2, ELP4, MYC, AURKA, HSPA1A, TIMM9,
AXIN1, ANXA2, HDAC2, HMMR, SLC35F2, TRAP1, COQ3, PDSS2, PPA1, ABCE1, DLGAP5, CLNS1A, MRPL19, CCT4, C2CD2, ANKRD10, PGM1, ALG3, BLMH, MEMO1, PPARG, TCTA, TAC4, MNAT1, BAG3,
BASP1, GTF2E2, DET1, MRPL58, CYCS, MRPS22, NDUFS4, PCDHB16, HSPD1, DDX1, EIF3E, SCARB1, PPP2R5E, CCNA2, PLA2G2A, RBMX, MTIF2, TSPAN4, APEH, GIN1, RPIA, TULP4, MRFAP1L1, FABP5, COMMD10,
NUP37, ARB2A, CENPA, GPD1L, RHOT1, OXSM, CEP63, GRPEL1, USP21, UFSP2, SUCLG2, FKBP5, HSP90AB1, DCTD, MRPS7, PCCB, AIMP1, CASK, TSKU, BIRC5, MAP4K4, NPR2, PCOLCE2, NSA2, MAP3K4,
MAP3K5, TRMT61B, KIAA0586, NCAPD2, PYCR1, CDCA3, SLC1A3, TMEM100, MKRN2, TBC1D16, ITGA6, UBE2C, TXNRD3, ASF1A, PRMT3, NIPSNAP2, PIBF1, COL4A2, CCT6A, TOMM70, GCSH, TSC22D3, NCK2, EPRS1, GPSM2,
LDHA, SKIC3, H2BC12, PHKB, ALG8, UBE3C, ENTR1, SESN1, DLGAP3, RSU1, LSM6, PSMG1, FHIT, PTK2, SCRG1, SMYD2, TFB1M, LIAS, PARVB, KPNA2, KIF14, SPRY2, THOC7, NUDT6, NARS2,
RBL2, FER, GYG1, CETN3, RIOX2, LRIG3, RYK, PUS1, ATP5F1A, APIP, CLPB, CRTAP, GPRC5C, MAPKAP1, MRPL42, MPZL1, UQCRC2, GSPT1, PCDHB11, TKT, MCTS1, SLC25A5, NMD3, TFB2M, TBC1D4,
NDUFAF1, RAD50, URI1, WASF3, IARS1, MLST8, ASPM, NUDT3, PPA2, SMARCC1, SLC30A9, RAP1GDS1, CDKN3, MLH3, CDK8, SNX17, NHP2, H2BC9, ENPP2, UTP18, ANXA7, MTREX, PCBP1, CHST11, TBL1XR1,
UTP20, ANKRD17, TTC27, CAMKMT, NOP16, NECTIN4, COX16, PBK, DHX29, ALG9, NETO2, ZMIZ1, LRPPRC, CADPS2, CSTF3, UQCRC1, SRPRB, ARIH2, DERA, WDR12, RPP40, TARP, TOMM6, KARS1, EBNA1BP2,
UCHL5, PEX2, SOCS5, ACY1, FKTN, DDX46, THG1L, HMGN4, AQP5, IBTK, ATP5F1C, NDUFS2, KIFBP, SOBP, NBAS, NLRP2B, SLC41A3, IARS2, SNX2, UTP11, DLAT, SLC25A32, OSGEPL1, MTFR1, ENO1,
FBXL4, MPHOSPH6, EXOC2, IPO7, SRP72, SMAP1, G3BP1, SLC38A6, DBF4, UGGT2, HSDL2, PGK1, RUVBL1, GART, GALE, GNPDA1, NPM1, LDAH, DNAJC13, COL4A1, CD320, MRPS33, RRP9, NIPSNAP1, MRPS18B,
DEPDC1, NDUFAF4, RRP15, PCCA, ERAP2, SPA17, PTTG1, SYNCRIP, IRX5, CUL1, NME1, ANAPC10, ATP5F1B, PSMD14, ANAPC1, SEC63, TBC1D5, PDSS1, DNAJC24, KIF4A, CKAP2, ECHDC1, VPS54, COPZ1, SLC29A2,
FARS2, KDM1A, NEK2, INSIG1, TTK, EIF2B3, COL2A1, MYCBP2, GCLC, CLOCK, FLOT2, ALPL, MUC7, EIPR1, TMEM43, PSMD6, PDCD2, APRT, INTS14, DARS2, ADGRA3, MACROH2A2, ILF2, AGPS, PALS2,
CNIH1, SPCS1, CHRDL1, UGP2, ATP5PO, SUMF2, COPS5, CSNK1G3, C1GALT1C1, PMPCA, RAN, ZMYM1, AP3S1, SRBD1, HOMER2, VSIG4, BACE2, DDX10, HADHB, AGPAT5, KCTD5, RRS1, WDR74, RABEPK, LRPAP1,
REV3L, NPL, AIFM1, HNRNPR, SLC22A4, PUM2, CIRBP, UBE2D3, UCHL3, NUP93, SLC25A46
